Organism: Homo sapiens
Source: Enrichr library HDSigDB Human 2021
Set type: gene signatures collected for Huntington's disease research
Resource: https://www.hdinhd.org/

Genes (59):
AKAP13 ARRDC3 BCL2L10 CHST9 CIDEB CLEC11A COX7A1 CRYGD CTSF DBN1 DDX6 DISP1 DNAJA4 E2F2 EMC10 FAM217B FGF19 FOS FRYL GDF3 GSTM1 GSTM2 GSTM5 GUCA1A GUCA1ANB-GUCA1A
HPDL HSPA1L INPP5F IZUMO2 LRAT MT1X MT2A MYH14 NMRAL1 PCK2 PCSK9 PIF1 PPP1R1A PSMD5 RBM14 RBM14-RBM4 SIPA1L2 SLC15A4 SRY SYT11 TCERG1L TRDMT1 UQCRFS1 UQCRFS1P1 WARS1
WDR72 ZNF107 ZNF208 ZNF280D ZNF557 ZNF558 ZNF729 ZNF91 ZNF99

Set: Genes Down-Regulated In Friedreich Ataxia iPSCs Expression Vs Control iPSCs GSE22651
Study: GSE22651
